BRD-K77871059
Homo sapiens, Harmonizome dataset LINCS L1000 CMAP Chemical Perturbation Consensus Signatures

Set type: small molecule perturbation
Association: gene-small molecule associations by differential expression of gene following small molecule perturbation
Measurement: gene expression by L1000 assay

Increased expression (18):
- ADPGK (ADP dependent glucokinase)
- BACE2 (beta-secretase 2)
- TTC23 (tetratricopeptide repeat domain 23)
- UBE3C (ubiquitin protein ligase E3C)
- ZNF749 (zinc finger protein 749)
- RRAS2 (RAS related 2)
- NOL9 (nucleolar protein 9)
- NEO1 (neogenin 1)
- NMT2 (N-myristoyltransferase 2)
- LINC03124 (long independently transcribed non-coding RNA 3124)
- CRYGA (crystallin gamma A)
- STAT3 (signal transducer and activator of transcription 3)
- RBM34 (RNA binding motif protein 34)
- PGRMC2 (progesterone receptor membrane component 2)
- RPA4 (replication protein A4)
- RNF41 (ring finger protein 41)
- CDC123 (cell division cycle 123)
- WBP1L (WW domain binding protein 1 like)

Decreased expression (17):
- MTA1 (metastasis associated 1)
- CHN1 (chimerin 1)
- STAT5B (signal transducer and activator of transcription 5B)
- FBXO11 (F-box protein 11)
- BPHL (biphenyl hydrolase like)
- GGCT (gamma-glutamylcyclotransferase)
- MCUR1 (mitochondrial calcium uniporter regulator 1)
- PAN2 (poly(A) specific ribonuclease subunit PAN2)
- SPHK2 (sphingosine kinase 2)
- TBCA (tubulin folding cofactor A)
- DYNC2LI1 (dynein cytoplasmic 2 light intermediate chain 1)
- S100B (S100 calcium binding protein B)
- TBC1D31 (TBC1 domain family member 31)
- ATP7B (ATPase copper transporting beta)
- CLTC (clathrin heavy chain)
- ULK4 (unc-51 like kinase 4)
- KCNH4 (potassium voltage-gated channel subfamily H member 4)
